Set: CPC002 PC3 24H-cl 218872-10.0
Species: Homo sapiens
Database: Enrichr library LINCS L1000 Chem Pert
Set type: genes differentially expressed after treatment with a drug or compound
Resource: https://clue.io/

Up-regulated or higher (7):
- ADCK2 (aarF domain containing kinase 2)
- ANAPC5 (anaphase promoting complex subunit 5)
- CD33 (CD33 molecule)
- CPSF7 (cleavage and polyadenylation specific factor 7)
- CRY2 (cryptochrome circadian regulator 2)
- FDFT1 (farnesyl-diphosphate farnesyltransferase 1)
- SDHB (succinate dehydrogenase complex iron sulfur subunit B)

Down-regulated or lower (17):
- ADCY2 (adenylate cyclase 2)
- AMDHD2 (amidohydrolase domain containing 2)
- APEH (acylaminoacyl-peptide hydrolase)
- ATF1 (activating transcription factor 1)
- C3 (complement C3)
- CAPG (capping actin protein, gelsolin like)
- DKK3 (dickkopf Wnt signaling pathway inhibitor 3)
- EDA (ectodysplasin A)
- ENDOU (endonuclease, poly(U) specific)
- GJB5 (gap junction protein beta 5)
- HNRNPH3 (heterogeneous nuclear ribonucleoprotein H3)
- IPO7 (importin 7)
- KXD1 (KxDL motif containing 1)
- NABP2 (nucleic acid binding protein 2)
- RAB11B (RAB11B, member RAS oncogene family)
- RFC2 (replication factor C subunit 2)
- SLC19A4P (solute carrier family 19 member 4, pseudogene)
